Rabeprazole-333 uM in DMSO-Rat-Primary rat hepatocytes-0.67d
Rattus norvegicus, Enrichr library DrugMatrix

Set type: genes differentially expressed in rat or human cells and tissues after a compound
Resource: https://ntp.niehs.nih.gov/drugmatrix/

Up-regulated or higher (309):
Abcc2, Abcf1, Abcf2, Abhd2, Acox1, Acsl1, Acsl3, Acsl4, Acta1, Acta2, Acy1, Adh1c, Adm, Adprs, Akr1b15, Alb, Anpep, Anxa5, Ap1ar, Arfrp1, Arih1, Arl8b, Armcx3, Asns, Tat,
Atf3, Atg101, Atp1b3, Atp6ap2, Atp6v0b, Atp6v1a, Atp6v1c1, Atp6v1f, Atp6v1h, Bax, Bhlhe40, Brd2, Bri3, Bzw1, C17h6orf62-ps1, C9h2orf69, Cacybp, Cad, Canx, Casp4, Casp7, Cavin3, Cc2d1b, Ccdc47, Ccdc86,
Ccn2, Ccng1, Cd63, Cdc42, Cdkn1a, Cdr2, Cfl1, Chac1, Chchd4, Chkb, Cisd1, Clic4, Cnn3, Cnppd1, Commd6, Comtd1, Cox5a, Cstb, Ctbp1, Cth, Ctsl, Cycs, Degs1, Dennd5a, Dgat2,
Dnajb9, Dnajc3, Dnase2b, Dohh, Dot1l, Dsp, Dstn, Dus1l, Dynll2, Eif2s1, Eif2s2, Eif3g, Eif4ebp1, Erlin1, Etf1, Exosc4, Fads3, Farsb, Fbxo6, Fermt2, Fkbp1a, Flna, Fosl1, Fth1, Gadd45a,
Gar1, Gars1, Gc, Gclm, Gdi2, Gipc2, Glmp, Gnai3, Gpat4, Gpbp1, Gpnmb, Grn, Gspt1, Gstp1, Gtpbp2, Hadhb, Hbs1l, Herpud1, Hif1a, Hip1r, Hmox1, Hnrnpf, Hsd3b7, Hspa5, Hspb8,
Ifrd1, Ifrd2, Ipo4, Isg20l1, Itgb1, Jtb, Kcna2, Klf4, Kmt5a, Kti12, Lamtor1, Lamtor3, Lars1, Lcn2, Ldha, Ldlr, Lgals3, Litaf, LOC100912041, Lsm14a, Ltv1, Maml3, Manf, Map2k1, Mapk6,
Me1, Mgat4b, Mogs, Mrpl17, Mrpl9, Mrps18b, Mrto4, Msmo1, Mthfd2, Mtor, Myh9, Neu1, Nme6, Nop58, Npc2, Npm1, Nr0b2, Nrbp1, Nrg1, Ntmt1, Nup54, Nupr1, Nxt1, Odc1, Osbp,
Oser1, Osgin1, P4hb, Pawr, Pcna, Pdia4, Pdk4, Pdlim5, Pdrg1, Pef1, Pelo, Pgam1, Pgap6, Pgrmc1, Phlda3, Pias2, Pitpnb, Plekhb2, Plin3, Plk2, Plpp5, Pmm2, Pmvk, Pnpla2, Pole4,
Polr3e, Ppa1, Ppm1a, Ppm1b, Ppp1cb, Ppp1r15a, Ppp2ca, Ppp2r1b, Prdx1, Psat1, Psma1, Psmd4, Psme3, Psph, Pttg1ip, Puf60, Pum3, Pvr, Rab11fip5, Rab6a, Rack1, Ran, Rbpms2, RGD1563521, RGD1565157,
Rheb, Rhoa, Rnh1, Rnps1, Rpl10, Rpl10a, Rpl12, Rpl39, Rps6, Sars1, Sc5d, Scmh1, Sdcbp, Sdf2l1, Sec22b, Secisbp2l, Sephs2, Serp1, Serpina3m, Sigmar1, Skap2, Slc16a1, Slc20a1, Slc25a3, Slc25a33,
Slc3a2, Slc48a1, Slc6a9, Slc7a5, Slpi, Smad4, Smad5, Smim14, Sms, Snrnp27, Snx5, Srm, Srxn1, Stbd1, Stk10, Tagln, Taldo1, Tars1, Tatdn2, Tbce, Tecpr1, Timm10, Tmbim6, Tmed2, Tmem147,
Tmem230, Tnfrsf12a, Tpm4, Tpp1, Tprg1l, Trir, Tsku, Txndc12, Uap1l1, Ube2b, Ube2f, Ube2g2, Ube2j1, Ubqln1, Ugcg, Ugdh, Uso1, Vac14, Vdac2, Vps11, Wars1, Washc5, Wbp2, Wdr12, Xpo1,
Yae1, Yars1, Ybx1, Ybx3, Ywhag, Zfp36l2, Zfp598, Zranb2, Zwint

Down-regulated or lower (291):
Mif, Bnip3l, Adtrp, Tubb5, Snx3, C13h1orf115, Tmem223, Nr1h4, Ndufb7, Rhoc, Pigr, Babam2, Uqcrh, Smpd1, Upb1, Slc16a3, Ndufa3, Rtl8a, Uqcrc2, Lsr, Cxxc5, Pdcd6ip, Cxcl1, Tmed9, Lcat,
Depp1, Skic8, Gda, Mpnd, Nme2, Gstt3, Ang, Cpb2, Itih3, Ndufb8, Bsg, Ndufb5, Tnfaip1, Rps17, Ilk, Slc22a18, Ca3, Gnb1, C2, Mfge8, Vmp1, Gpm6a, Tsen34, Zfand6, Cr1l,
Sod2, Slc22a1, Naxe, Cyp2c6, Dynll1, Cyp26b1, Trak2, Tgm2, Ostf1, Apoe, Churc1, Pkdcc, Rnase4, C4bpa, Rps8, Rbbp7, Itpa, Khk, Bola1, Mgmt, S100a16, Cyp2c22, Mrpl28, Fam162a, Cpn1,
Pnp, Psma4, Hsbp1, Sod1, Prelid1, Gsta2, Pkp2, Rarres2, Tm4sf4, Ndufa5, Cyp1a2, Arf4, Mtmr11, Ndufb11, Calm3, Furin, Rpl23, Apoa1, Cp, Mgat1, Cd1d1, Glul, Vps9d1, Wdr1, Popdc2,
Esd, Gbe1, Tspan3, Sft2d2, Atp5f1a, Pdlim1, Hmgn3, Alcam, Cxcl9, Hnrnpm, UGT1A6, Mrps33, Mtarc2, Nme3, Sox4, Eif4e2, Srd5a1, Akr7a3, Apoa2, Son, Bkgd, Pah, Rpl32, Nqo1, Hp,
LOC100910973, Hrg, Serpinb9, Aldh3a2, Cdo1, LOC685548, Ptgr1, Tram1, Cd14, C1qbp, Ccni, Sptbn1, Ppfibp1, Serpina3c, Lhpp, Cd302, Lyplal1, Tmem176a, Dlc1, Sec11a, Dnpep, St3gal6, Slc40a1, Urod, Btg2,
Mpc1, Nrep, Perp, Decr1, Cd276, F5, Arl6ip5, Atp5f1c, Dynlt3, Rrp7a, Wbp1l, Hmgn1, Myadm, Ebpl, Psmc1, C4bpb, Cops9, Pon1, Ccl2, C3, Egln1, Nedd4, Nfe2l2, Sdhb, Vtn,
Snrpel1, Psme1, F10, Calm2, Agrn, Gstm1, Gsta3, Txn1, Mst1, Orm1, Atp5mf, Slc4a4, Hnrnpk, Pon2, LOC100125365, Cdh17, Clu, Lurap1l, Ethe1, Tes, Atp5mc3, Apcs, Rab17, Ubl3, Mrps12, Wfdc2,
Mxd4, Selenbp1, Sar1b, Ppp2cb, Ssr2, Selenof, Spp2, Cxcl11, Egln3, Rps20, Rbis, Cyp3a18, Pgk1, Asgr1, Tagln2, Nipsnap3a, Fabp1, Tomm22, Tardbp, Mal2, C9, Sub1, Bcap31, Ankrd13c, Itm2c,
Arhgap8, Rnls, Mrpl16, Micos10, Cideb, Psme2, Avpr1a, Net1, Cldn3, Pnrc1, Serpina3n, Swi5, Carhsp1, Pdia3, Pbld1, Enc1, Tacr1, Cxcl16, Park7, Mrfap1, Fcgrt, Serpina10, Irf1, Tsc22d1, Cdh1,
RGD1564906, Pacc1, Serping1, Glod5, Stradb, LOC120101643, Hspe1, Sult1a1, HSD3B, Urah, Rbp1, Cyb5a, Auh, Enpp3, Tmem128, Selenop, Palm2akap2, Dync1i2, Gldc, Ldhal1, Tcp1, Apoc1, Ugp2, Insig2, Psmb3,
Lamtor2, Psmb9, Tpt1, Ube2l6, Echdc2, Tst, Cnp, Stap2, Sh3bgr, Psmb10, Rps11, Hsd17b6, Cyp2e1, Tmem50a, Selenow
